# ulcerative colitis DOID-8577 human GSE9452 sample 454

Organism: Homo sapiens
Source: Enrichr library Disease Perturbations from GEO
Set type: genes differentially expressed in disease samples or models against controls
Resource: http://www.ncbi.nlm.nih.gov/geo/

Up-regulated or higher (413):
ABCA12 ACE2 ACP5 ADA2 ADGRL4 ADM AGT AIF1 AKR1B1 ALDH1A2 ALDOB ANKRD36B ANKRD36BP2 ANLN ANXA1 ANXA5 APCDD1 APOBEC1 APOL1 ARFGAP3 ARPC1B ASRGL1 ASS1 AZGP1 BACE2
BASP1 BCL2A1 BHLHE40 BST2 BTN3A3 C1orf54 C1QA C1QB C1QC C1R C1S C2 C2CD4A C3AR1 C4BPA C4BPB C5AR1 CALHM6 CALU CARD16 CARD6 CASP1 CASP5 CCL11 CCL18
CCL2 CCL20 CCL24 CCL3 CCL4 CCNA2 CCR1 CD163 CD27 CD274 CD38 CD55 CD74 CD79A CD93 CDA CDH3 CDKN3 CENPW CEP55 CFB CFI CHI3L1 CHST15 CHST2
CLC CLDN2 CLEC4A COL15A1 COL1A1 COL1A2 COL3A1 COL4A1 COL4A2 COL5A1 COL5A2 COL6A3 CPA3 CPNE5 CPVL CPXM1 CRELD2 CSF1R CSF2RB CSTA CTHRC1 CTSC CTSK CXCL1 CXCL10
CXCL11 CXCL13 CXCL2 CXCL3 CXCL5 CXCL6 CXCL8 CXCL9 CXCR2 CYAT1 CYTIP DAPP1 DDIT4 DEFA5 DEFA6 DEFB4A DERL3 DLGAP5 DMBT1 DUOX2 DUOXA2 ENPP2 ENTPD1 ERO1A EVI2A
EVI2B F13A1 FAM30A FAM3B FBXO6 FCER1G FCGR1BP FCGR2A FCGR3A FCGR3B FCRL5 FGL2 FKBP11 FKBP1B FLJ35700 FOXQ1 FPR3 FUT8 GBP1 GIMAP2 GIMAP7 GJA1 GLCCI1 GMFG GNA15
GPR171 GPR34 GPX8 GREM1 GZMB GZMK H2AC19 HCAR3 HCK HCLS1 HLA-DMA HLA-DMB HLA-DPA1 HLA-DQA1 HLA-DQB1 HLA-DRA HLA-DRB1 HLA-DRB5 HMMR HSPA13 HYAL1 IDO1 IFI27 IFI30 IFIT3
IFITM1 IFITM2 IFITM3 IGFBP2 IGHA1 IGHA2 IGHD IGHG1 IGHG2 IGHM IGHV1-69 IGHV2-70 IGHV3-23 IGHV3-48 IGHV4-31 IGK IGKC IGKV1-5 IGKV1D-8 IGKV1OR2-108 IGKV3-20 IGKV3D-15 IGKV4-1 IGL IGLC1
IGLC7 IGLJ3 IGLL3P IGLV1-36 IGLV1-40 IGLV2-11 IGLV2-23 IGLV3-19 IGLV4-60 IGSF6 IL13RA2 IL1B IL7 INSC IRF1 ISG15 ISG20 ITGA4 ITGB2 JAML JCHAIN KCND3 KCNS3 KDELR3 KIF11
KIF20A KIT KLK10 KYNU L1TD1 LAPTM5 LAX1 LCN2 LCP1 LGALS1 LIPG LOC100133583 LOC100133862 LOC100287927 LOC100290036 LOC100293211 LOC100508797 LOC100510495 LOC100510678 LOC100510692 LOC285628 LOC643733 LOC652493 LOXL1 LPCAT1
LST1 LUM LY96 LYN LYZ MAD2L1 MAFB MALAT1 ME1 MIR4435-2HG MLIP MMP1 MMP10 MMP12 MMP3 MMP7 MMP9 MNDA MPEG1 MRAP2 MRC1 MS4A4A MS4A7 MXRA5 MZB1
NAMPT NCF2 NCF4 NCKAP1L NFKBIZ NID1 NOS2 NPTX2 NQO1 NUCB2 NUSAP1 OLFM4 OLFML2B OSBPL3 P2RY13 PALM2AKAP2 PBK PCDH18 PCOLCE PCSK1 PCSK9 PDK1 PDZK1IP1 PECAM1 PF4
PFKFB3 PHLDA1 PI3 PIM2 PIR PKM PLA2G2A PLA2G7 PLAAT4 PLAU PLAUR PLEK PNOC PRAC1 PRDM1 PRDX4 PROK2 PSAT1 PSMB9 PXDN RAB31 RAC2 RASA4 RASA4CP REG1A
REG1B REG3A REG4 RGS18 RGS2 RGS5 RILPL2 RNASE6 RNF183 ROBO1 RRM2 S100A7 S100A8 S100A9 S100P SAA2 SAMD9L SAMSN1 SCD SEC11C SELP SERPINA1 SERPINB7 SERPINF1 SERPING1
SLAMF7 SLAMF8 SLC16A14 SLC6A14 SLC6A20 SLC7A11 SLC7A7 SLC9A3-OT1 SLFN11 SLPI SNAI2 SPAG4 SPARC SPINK1 SPINK4 SPON2 SRD5A3 SRGN SSR3 SSR4 ST3GAL1 STAT1 STOM STS SULF1
TAP1 TCN1 TENT5C TFF1 TGFBI THEMIS2 THY1 TIMP1 TIMP3 TLR1 TLR2 TLR8 TMC5 TMEM158 TMEM163 TMEM45A TNFRSF17 TNFRSF6B TNIP3 TPK1 TXNDC5 TYROBP UBD UBE2C UBE2L6
UCP2 VCAN VNN1 VNN2 VSIG1 VSIG4 VSNL1 WARS1 WNT5A XDH ZBP1 ZC3H12A ZG16B

Down-regulated or lower (187):
CYP2B7P, TRABD2A, SLC4A4, ENTPD5, APOBEC3B, BEST2, PNLIPRP2, CLDN8, TUFT1, SLC26A2, ZNRF3, MTMR11, ST6GAL2, ACVR2A, SLC60A1, CNNM2, PXMP2, ACSF2, CHP2, TM4SF5, CCL23, VIPR1, TLE2, GBA3, RRAS2,
PLEKHG6, LRRC57, ZP3, MT2A, ZFP3, BCHE, NCR3LG1, CFH, MAOA, SLC51A, PKIB, MT1E, ENTREP2, NUAK2, GIPC2, HSD11B2, SGK2, MCOLN2, UGDH, EDN3, RHOU, TMEM200A, CD177, CDKN2B, PRAG1,
SATB2-AS1, SLC22A4, ADH1C, SEMA5A, SLC22A5, MEP1A, SPON1, LOC100506966, URB2, RUNDC3B, UGT2A3, KBTBD11, ZNF57, MAMDC2, AMY1A, NXPE4, LOC100505584, LOC729680, NPY1R, CKB, MT1H, POMZP3, ABCG2, CAMK1D, TUBAL3,
IL1R2, LEAP2, ZDHHC23, SNX30, NHEJ1, SOWAHA, ISX, PUS7, TMEM38B, CYP2S1, LOC158402, AQP8, RAPGEFL1, EPHX2, LOC100287572, EXPH5, PBLD, MCRIP2, ELL3, THRB, CDHR1, MYO1A, PAQR5, MATN2, ATPAF1,
PRR15, SLC16A1, TTLL6, MT1F, ADAM1A, TMEM98, LOC286052, TLCD4, MT1X, SOX8, DEPDC7, SPHAR, GUCY2C, PPP1R36, VLDLR, RNF128, SLC30A10, LINC01003, HINT3, WASF3, ADIRF, TMT1B, PADI2, MT1G, SLC38A4,
GUCA2A, PKDCC, HMGCS2, BRINP3, FAM110C, HSD17B2, ARRDC4, DPP10, TRPM6, SRSF6, SLC39A5, C9orf152, HEPACAM2, GHR, CAPN13, LOC100288092, CNTN3, CA2, SNORD123, PCK1, DHRS11, ANO5, SPIB, ZNF91, PANK1,
LRRC19, DPP10-AS1, DPP4, TSHZ1, AIFM3, ASB13, GUCA2B, CA7, STRADB, ZNF702P, RFLNA, PRAP1, CYP2J2, CYCS, BEST4, MS4A12, NHERF4, TSPAN7, SLC16A9, KCNJ2, CES2, SIAE, MT1M, MARS2, MT1HL1,
TMED6, PHYH, CAMK2N1, RPS4Y1, SCNN1B, SCUBE2, AQP1, CWH43, ITPKA, ABCB1, FCGRT, IGSF9

Study: GSE9452
